Organism: Homo sapiens
Source: Enrichr library Sciplex Drug Perturbation Signatures 2025
Set type: genes differentially expressed after treatment with a drug or compound
Resource: https://jaspar.elixir.no/

Up-regulated or higher (499):
AARS1, ABCB7, ABCC3, ABCC4, ABL2, ACYP2, ADCY9, ADNP, AFF4, AGFG1, AGR2, AHI1, AKR1B1, AKT3, ALDH3A2, ALDH3B1, ALPK2, ANK3, ANKFY1, ANKRD27, ANKRD28, ANTXR1, APP, ARF4, ARGLU1,
ARHGAP18, ARHGAP26, ARHGAP42, ARHGAP5, ARHGAP9, ARHGEF2, ARHGEF28, ARIH1, ASXL2, ATE1, ATOSA, ATP1B1, ATRN, ATXN3, AVPI1, AZIN1, BAZ2B, BCAS3, BHLHE40, BIRC6, BMPR1B, BPTF, BTG1, CA12, CACNA1D,
CALCOCO2, CALU, CAMKMT, CAMSAP2, CARS1, CASK, CCAR1, CCDC47, CCDC91, CCNJL, CD46, CD55, CD99L2, CDHR3, CDK12, CDK19, CELF1, CEP126, CEP95, CHD6, CHD8, CHGB, CHKA, CLIP2, CLOCK,
CLU, CNTN1, CNTNAP3, CNTNAP3B, COL4A3, COP1, COQ10B, CORO2A, CP, CSAD, CSNK1D, CST1, CSTPP1, CTTNBP2NL, CUL3, CYB5R3, CYP20A1, CYP24A1, CYP3A5, CYSTM1, DCLRE1C, DDIT3, DENND4C, DHX15, DHX57,
DIP2C, DNAAF9, DNAH14, DNAJC16, DSCAML1, DSTN, DUSP5, EAPP, ECE1, EFNA5, EGR1, EHBP1, EIF4G3, ELF3, ELL2, ENOSF1, ENOX2, ENSA, EPHX1, EPS8, ERC2, ERCC6L2, ERN1, ERRFI1, ESYT2,
ETF1, ETNK1, ETS2, EXOC6B, EZR, F5, FAM114A1, FAM149B1, FAM168B, FAM177A1, FAM193B, FAM234A, FANCL, FBXL2, FBXL20, FBXO11, FBXO33, FCGBP, FGA, FGB, FGG, FHIT, FIGN, FILIP1, FMNL2,
FN1, FNBP1L, FOSB, FOSL1, FOXJ3, FOXP1, FRS2, FUT8, G3BP1, GABARAPL1, GART, GBE1, GCLM, GCNT3, GLS2, GOLM1, GOLPH3, GON4L, GPCPD1, GPRC5A, GRB14, GSR, HELZ, HERC2, HERC4,
HERPUD1, HGD, HIBCH, HIF1A, HIP1, HM13, HMGCS1, HNRNPA2B1, HNRNPUL1, HOMER2, HPCAL1, HSD17B14, HSPA5, HSPA9, HSPD1, IDH3A, IDI1, IFT81, IFT88, IGF1R, IGFBP3, IGFBP4, IGSF1, IL13RA1, IRS2,
ITCH, ITFG2, ITGAV, ITGB1, ITPRID2, ITPRIPL2, IWS1, KANK1, KCNT2, KCTD20, KDM7A, KIAA1549, KIAA1671, KLF5, KLHDC4, KLHL5, KMT2C, LARP1B, LARS1, LGALS3BP, LGSN, LIMA1, LITAF, LLGL2, LMNB2,
LOC102724023, LONP2, LPGAT1, LRBA, LRMDA, LRP11, LRP6, LRRC28, LRRFIP2, LTBR, LUC7L3, MAP3K10, MARCHF7, MATCAP2, MBOAT7, MBTD1, MCTP1, MDM2, MED13, MFSD6, MGA, MKLN1, MOB1B, MOSMO, MPRIP,
MPZ, MRPL13, MRTFB, MTCL1, MTUS1, MUC5AC, MUC5B, MYO18A, MYO9A, NBEAL1, NCOA1, NCOA2, NCOA7, NDFIP1, NDUFS4, NEDD4, NEMF, NFE2L2, NFIA, NINL, NMT1, NOSTRIN, NPEPPS, NQO1, NR1D2,
NR4A1, NR4A2, NR4A3, NRP1, NSMCE2, NT5C2, NTS, NUCB1, NUDT5, OGT, OPHN1, OSBPL9, OTUD5, OTUD7B, P3H2, P4HB, PABPC1, PACS1, PAQR5, PATJ, PCDH9, PCED1B, PCGF5, PCMTD1, PCNX2,
PCSK5, PCSK6, PDIA3, PDIA4, PDLIM5, PEAK1, PELI1, PGRMC2, PHF21A, PHTF2, PHYKPL, PIBF1, PICALM, PIKFYVE, PILRA, PLCXD3, PLD3, PLPP3, PLS1, PLSCR4, PNKD, PON2, PPP1R21, PPP6R2, PRKACB,
PRKCI, PRPF3, PRXL2A, PSD3, PSEN1, PSME4, PTGR1, PTGS2, PTPN12, PTPN3, PTPRF, PTPRK, PTPRM, RAB1A, RAB2A, RAB5A, RAB6A, RAP1B, RAP1GDS1, RAPH1, RARRES1, RASEF, RB1CC1, RBM39, RBM41,
RBPJ, RC3H2, REPS1, RETREG3, RGS17, RHOA, RHOBTB3, RICTOR, RIOK3, RNASE1, RNF115, RNF13, RNF130, RNF145, RPL12, RPLP1, RPS5, RPS8, RPS9, RRP1B, SAR1A, SCN8A, SCN9A, SDCCAG8, SEC23A,
SEC24A, SEC31A, SECISBP2, SEL1L, SENP6, SERINC3, SERINC5, SETX, SFTPA2, SGPP1, SH3KBP1, SHPRH, SIPA1L3, SIRT1, SKIC3, SKIL, SKP1, SLC20A1, SLC22A23, SLC25A21, SLC2A3, SLC35B4, SLC35F5, SLC38A1, SLC38A2,
SLC39A11, SLC39A9, SLC7A11, SMAD2, SMARCA1, SMARCAL1, SMARCC2, SMC6, SMIM14, SMOC1, SMURF2, SMYD3, SNX14, SNX6, SPAG1, SPATA6L, SPINT2, SPPL3, SQSTM1, SRSF4, ST6GAL2, STAT3, STAU2, STK24, STK39,
SUZ12, TACC1, TAF15, TANC2, TBC1D15, TBC1D4, TBC1D8, TBL1X, TBXAS1, TCF12, TCF3, TCP11L2, TFPI, THRB, THSD7A, TIPARP, TM4SF1, TM4SF20, TMCO1, TMEM165, TMEM87A, TNFRSF10B, TNFSF15, TNKS, TNRC6B,
TOGARAM1, TPM4, TRA2A, TRA2B, TRIP4, TRPC4AP, TSEN2, TUBGCP3, TUG1, UBAP1, UBE4B, UBXN4, ULK2, UNC13B, USP15, USP53, USP9Y, UTY, VASP, VOPP1, VPS13C, VRK2, VSIG10, VTI1A, WAC,
WASHC4, WASHC5, WIPF1, WRN, WSB1, WWOX, XIAP, XPC, YES1, YME1L1, YWHAQ, YWHAZ, ZBTB1, ZBTB20, ZBTB4, ZCCHC7, ZER1, ZFP36L1, ZKSCAN1, ZNF33A, ZNF33B, ZNF518A, ZSWIM5, ZYG11B

Down-regulated or lower (500):
VCP, KCMF1, EIF4G1, PNPT1, SHCBP1, UBE2R2, DNM2, UBL4A, SUCLG1, SCD, SPTBN1, NPAS2, C2CD2, TUBA1B, PSMD8, SCAF4, PNKP, ALDH3A1, SCAI, MEIS2, HNF1A, EBF1, TMPO, LRP8, NUCKS1,
SMC4, HSP90AA1, CEP192, GNB1, AGK, NRIP1, GAPDH, LASP1, CEP350, KDELR1, ABHD12, SEC11A, LDLRAD3, NCOR2, ASPM, MIS18BP1, TMTC2, DIS3L2, GMCL1, LACTB2, SAE1, KRT81, RPL13A, SLC4A2, PDS5B,
CLSTN1, TAF1, GLIS3, ZSWIM6, ERC1, RBL1, NCOA3, DOCK10, TEAD1, LRP1B, BSG, UBE2G1, WWC1, FTH1, HECTD1, GPC6, EIF6, ZEB1, MSH3, CPNE4, CXXC1, PLEC, SCLT1, SLC41A2, TOP2A,
PPIG, PKM, NUP155, SRBD1, ATXN2L, AKR1C2, EIF5AL1, MPHOSPH9, TPR, AGAP1, UQCRC2, ABTB3, CLTC, DENND1A, CDCA2, WDR73, CDK17, LGR4, ELOF1, KHSRP, GPC1, CCT6A, EIF2AK2, RAI14, ARHGAP11B,
BCL2L1, GOLGA4, ZBTB38, SEPTIN9, TCF7L2, GALNT10, NOP2, ELF2, FANCC, SIL1, SMAD3, LOC112694756, FNDC3B, COPS3, KIAA1958, NRF1, NCAPG2, ANKRD11, KRT8, DSG2, FANCA, GSTP1, VPS54, ZMYND8, GPS2,
DOCK5, AOPEP, SPSB1, XRCC5, PTP4A2, FAT1, CALD1, EPB41L1, SHANK2, FSTL4, RAB10, BICC1, RDX, CCT2, C1QBP, SSRP1, BICD1, ASAP1, VRK1, YAP1, WDHD1, DAD1, SPRED2, CPLX2, MAP7,
COX8A, MBNL1, KIF21A, MYO10, CEP112, ABTB2, LAMB1, ACTN4, DEK, CLPTM1, RPL30, PALLD, MAGI3, SPIDR, PFN1, BRWD1, MZT2B, ANXA2, TMED10, PRKCA, ADPGK, RPL5, HS2ST1, GTF3C1, UBE2E2,
TUT4, ECT2, NT5C3A, PMEPA1, LPP, PLEKHH2, PDE10A, SMIM44, TMOD3, UBR2, ABR, CRIM1, LEO1, PTPN14, PDGFD, AUTS2, WWTR1, CEACAM6, RPL6, GCNT2, MYO1E, POLA1, SH3D19, XPO1, CUX1,
ACTN1, SCAF1, BBX, POTEF, ARHGAP29, RNASEH1, GIGYF2, RBFOX3, AKAP13, BAZ1A, SFMBT2, CBR1, TSC22D1, CTBP2, POC1B, POLR2L, TUBGCP4, TBCD, ATXN10, PARPBP, RPL37A, COMMD1, ZMYM4, RHOC, BNC2,
ELP4, KMT2D, ENO1, CHD3, TOPBP1, NTRK3, TBX3, KRT7, SETD5, CACNA2D1, SF3B3, SMOX, RTTN, VPS72, THSD4, KRT18, MCM6, PTPRJ, LRPPRC, MED13L, AKAP1, MBD4, USP3, CAMK1D, PHGDH,
CCT7, ATAD2, RCOR1, RPN1, RPS6, CUEDC1, SRRM1, POLE, FLNA, RPL38, CRK, SPNS1, RASA2, THRAP3, DIDO1, TP63, KIF18B, CMIP, MICAL2, NUP160, KIF18A, CDC27, FADS2, TOP1, GNPDA1,
PTGES3, GCLC, KDM2A, PARD3, AGTPBP1, ZZEF1, ANAPC5, NAV1, RPL35, PDE8A, SIK3, HMMR, MLLT3, FLNB, SLC38A9, SPTLC2, UCK2, MRPS35, MSI2, SBF2, AKAP12, BCCIP, CSDE1, CALR, CCND1,
TNPO1, TFCP2, SLC3A2, DNMBP, ANP32A, EIF3A, RASAL2, RPS2, PBX1, RNASE12, ZNF292, MELTF, CCND3, HDGF, RBM15, RPL32, AP2S1, BABAM2, UBE2H, TRPM7, LARGE1, RPL15, CHD9, DCAKD, PPM1G,
MKI67, WDR62, FANCI, MPG, TKT, PTPRG, GSTO1, HSP90AB1, ALG3, LAMA5, GOLPH3L, LDHB, NF1, MAST2, NDUFS1, PHF14, TNPO2, RBM47, KIF5B, MLXIP, PHIP, GNA12, ARHGEF11, PRRC2C, PDE4B,
PAXIP1, PRKDC, VPS13B, POLE2, ASPH, PHKA1, TPI1, CENPE, ANXA4, NFATC2IP, EIF3K, PAPPA, EIF4G2, RPTOR, NPM1, TMEM192, AURKA, RERE, RPS19, GPR135, THADA, PA2G4, OSBPL10, UBXN2A, PRR11,
SUMF1, BORCS5, TRIM14, PUM3, DYNC1H1, AKR1C3, SBNO1, CEP128, DTL, NRCAM, PACSIN2, TJP1, PLEKHA6, RPL23A, ABCC2, IGF2BP3, ELMO1, FAM13A, MAML3, BCAP31, MACF1, ANO6, ILF3, GLI2, SNRPA,
DENND5B, ANXA1, RAD51B, SMAP1, B4GALT5, KPNA6, VIM, CERS4, IL6ST, TRAM1, RPL10A, COPB1, FASN, ROCK2, GPR39, SFPQ, SLC25A33, ARID1A, ARHGAP1, NKAIN3, FKTN, PVR, IMMP2L, HACD2, NUP153,
CPNE8, NCAPD2, EPHA6, RPS14, LCLAT1, USP32, AQR, RPS20, ARHGAP35, GRAMD1A, BAIAP2L1, BRIP1, FAU, CYB5B, TIMM50, MCM4, MISP, AGO2, GPX2, GSE1, PRC1, RAB11FIP3, TMEM230, STIP1, AKR1B10,
KYNU, PCNA, RAD21, ANKLE2, SMARCC1, MYO19, NFIB, RNGTT, KIF13A, KMT2A, MICAL3, MGST3, CENPF, COL4A4, DCAF6, KNTC1, PDE3A, MGST1, BRCA1, PANK2, HIPK2, ZNF566, DENND2B, IDH1, AFG2A,
LARP1, FTL, MACROD1, AP1G1, TPX2, TRAF3, HSP90B1, APRT, TNS3, TUBB, STIM2, AREG, NSD1, CAPNS1, TMEM245, DPH5, ACTG1, MSH2, BAZ1B, UBC, IBTK, CHLSN, UNC45A, MAD1L1, TIMELESS

Set: A549 JQ1 10NM 72H
